CPC003 PC3 24H-sulconazole nitrate-10.0
Homo sapiens, Enrichr library LINCS L1000 Chem Pert

Set type: genes differentially expressed after treatment with a drug or compound
Resource: https://clue.io/

Up-regulated or higher (34):
- CCL17 (C-C motif chemokine ligand 17)
- CLN8 (CLN8 transmembrane ER and ERGIC protein)
- INF2 (inverted formin 2)
- ERLIN1 (ER lipid raft associated 1)
- ATP5PF (ATP synthase peripheral stalk subunit F6)
- IL17RC (interleukin 17 receptor C)
- ATXN2L (ataxin 2 like)
- ASRGL1 (asparaginase and isoaspartyl peptidase 1)
- BNC2 (basonuclin zinc finger protein 2)
- FERMT2 (FERM domain containing kindlin 2)
- PRPH (peripherin)
- NEU2 (neuraminidase 2)
- ARHGAP28 (Rho GTPase activating protein 28)
- IL16 (interleukin 16)
- SLC5A6 (solute carrier family 5 member 6)
- KCNN1 (potassium calcium-activated channel subfamily N member 1)
- FZD9 (frizzled class receptor 9)
- PIN1P1 (peptidylprolyl cis/trans isomerase, NIMA-interacting 1 pseudogene 1)
- IL22RA1 (interleukin 22 receptor subunit alpha 1)
- NR0B1 (nuclear receptor subfamily 0 group B member 1)
- KCTD14 (potassium channel tetramerization domain containing 14)
- MVB12B (multivesicular body subunit 12B)
- GRID2 (glutamate ionotropic receptor delta type subunit 2)
- EDA (ectodysplasin A)
- ATP2B1 (ATPase plasma membrane Ca2+ transporting 1)
- ADD3 (adducin 3)
- FUT1 (fucosyltransferase 1 (H blood group))
- HIC2 (HIC ZBTB transcriptional repressor 2)
- FBXO9 (F-box protein 9)
- SRCAP (Snf2 related CREBBP activator protein)
- ING1 (inhibitor of growth family member 1)
- PLK1 (polo like kinase 1)
- CCL25 (C-C motif chemokine ligand 25)
- L1CAM (L1 cell adhesion molecule)

Down-regulated or lower (19):
- ADCY1 (adenylate cyclase 1)
- ATRN (attractin)
- C2CD2 (C2 calcium dependent domain containing 2)
- CCDC33 (coiled-coil domain containing 33)
- CDV3 (CDV3 homolog)
- CFLAR (CASP8 and FADD like apoptosis regulator)
- CNN3 (calponin 3)
- COBLL1 (cordon-bleu WH2 repeat protein like 1)
- DEGS1 (delta 4-desaturase, sphingolipid 1)
- DENND6B (DENN domain containing 6B)
- EED (embryonic ectoderm development)
- EML3 (EMAP like 3)
- FGFR3 (fibroblast growth factor receptor 3)
- HADHA (hydroxyacyl-CoA dehydrogenase trifunctional multienzyme complex subunit alpha)
- HMBS (hydroxymethylbilane synthase)
- IKBKE (inhibitor of nuclear factor kappa B kinase subunit epsilon)
- OXCT1 (3-oxoacid CoA-transferase 1)
- RAI14 (retinoic acid induced 14)
- RPL39L (ribosomal protein L39 like)
